Organism: Homo sapiens
Source: Enrichr library LINCS L1000 Chem Pert
Set type: genes differentially expressed after treatment with a drug or compound
Resource: https://clue.io/

Up-regulated or higher (47):
ADRB2, ERAL1, BBIP1, DOCK6, HNF4G, CARMIL1, BTBD3, FLJ42627, ARRB2, CCDC81, AQP1, CD209, NCR3, ADAMTS9, ADAM28, PTMA, CD3E, ADH5, ADD3, AK2, BZW1, ATP6V0E1, BBS4, ATP2B1, CDH3,
XK, GTF2H3, POLE2, APMAP, DNAI2, CASP2, SLC27A3, TLCD3A, SH3BP5, DUSP22, ACTG1, PLCE1, ANXA2P1, H4C4, CAV2, LAMB4, ANXA2P2, MAP2K2, RGS10, CEP76, DNAH3, AKT1

Down-regulated or lower (16):
- AJAP1 (adherens junctions associated protein 1)
- CDKL5 (cyclin dependent kinase like 5)
- DCAF8 (DDB1 and CUL4 associated factor 8)
- ENOPH1 (enolase-phosphatase 1)
- EPS8 (EGFR pathway substrate 8, signaling adaptor)
- FKBP4 (FKBP prolyl isomerase 4)
- G6PC2 (glucose-6-phosphatase catalytic subunit 2)
- HNF4A (hepatocyte nuclear factor 4 alpha)
- HRH3 (histamine receptor H3)
- IFT81 (intraflagellar transport 81)
- IL12A (interleukin 12A)
- KRT31 (keratin 31)
- OXCT1 (3-oxoacid CoA-transferase 1)
- PAFAH1B3 (platelet activating factor acetylhydrolase 1b catalytic subunit 3)
- PTPN21 (protein tyrosine phosphatase non-receptor type 21)
- TAPBPL (TAP binding protein like)

Gene list: CPC006 SW620 6H-pac 1-10.0
